# HD Grade 2 Markers In Human Frontal Lobe (HG-U133B) GSE3790

Organism: Mus musculus
Source: Enrichr library HDSigDB Mouse 2021
Set type: gene signatures collected for Huntington's disease research
Resource: https://www.hdinhd.org/

Genes (56):
- Amer2 (APC membrane recruitment 2)
- Anapc16 (anaphase promoting complex subunit 16)
- Aqp4 (aquaporin 4)
- Arhgap5 (Rho GTPase activating protein 5)
- Arhgef26 (Rho guanine nucleotide exchange factor 26)
- Bmpr1b (bone morphogenetic protein receptor, type 1B)
- Chml (choroideremia-like)
- Dll1 (delta like canonical Notch ligand 1)
- Dtna (dystrobrevin alpha)
- Egr1 (early growth response 1)
- Erbin (Erbb2 interacting protein)
- Fdft1 (farnesyl diphosphate farnesyl transferase 1)
- Fkbp5 (FK506 binding protein 5)
- Gabrg1 (gamma-aminobutyric acid type A receptor subunit gamma 1)
- Glis3 (GLIS family zinc finger 3)
- Gna13 (guanine nucleotide binding protein, alpha 13)
- Gpcpd1 (glycerophosphocholine phosphodiesterase 1)
- Grin2a (glutamate receptor, ionotropic, NMDA2A (epsilon 1))
- Igdcc4 (immunoglobulin superfamily, DCC subclass, member 4)
- Il17rb (interleukin 17 receptor B)
- Irag1 (inositol 1,4,5-triphosphate receptor associated 1)
- Itgb8 (integrin beta 8)
- Kdsr (3-ketodihydrosphingosine reductase)
- Lats2 (large tumor suppressor 2)
- Lifr (LIF receptor alpha)
- Lmbr1 (limb region 1)
- Megf10 (multiple EGF-like-domains 10)
- Mir100hg (Mir100 Mirlet7a-2 Mir125b-1 cluster host gene)
- Mkks (McKusick-Kaufman syndrome)
- Ngef (neuronal guanine nucleotide exchange factor)
- Pax6 (paired box 6)
- Pde1a (phosphodiesterase 1A, calmodulin-dependent)
- Pdk4 (pyruvate dehydrogenase kinase, isoenzyme 4)
- Ppm1k (protein phosphatase 1K (PP2C domain containing))
- Ppp4r2 (protein phosphatase 4, regulatory subunit 2)
- Reps2 (RALBP1 associated Eps domain containing protein 2)
- Rftn2 (raftlin family member 2)
- Rfx4 (regulatory factor X, 4 (influences HLA class II expression))
- Rhobtb3 (Rho-related BTB domain containing 3)
- Rnf182 (ring finger protein 182)
- Slc14a1 (solute carrier family 14 (urea transporter), member 1)
- Slc16a6 (solute carrier family 16 (monocarboxylic acid transporters), member 6)
- Slc25a18 (solute carrier family 25 (mitochondrial carrier), member 18)
- Slc38a2 (solute carrier family 38, member 2)
- Slc44a1 (solute carrier family 44, member 1)
- Slc7a2 (solute carrier family 7 (cationic amino acid transporter, y+ system), member 2)
- Sox2 (SRY (sex determining region Y)-box 2)
- Spata13 (spermatogenesis associated 13)
- Ston2 (stonin 2)
- Sytl4 (synaptotagmin-like 4)
- Tgfb2 (transforming growth factor, beta 2)
- Tgfbr3 (transforming growth factor, beta receptor III)
- Ube2d3 (ubiquitin-conjugating enzyme E2D 3)
- Yap1 (yes-associated protein 1)
- Zic2 (zinc finger protein of the cerebellum 2)
- Znrf3 (zinc and ring finger 3)

Study: GSE3790
